Organism: Homo sapiens
Source: CM4AI KOLF21J CRISPRi Gene Perturbation Atlas, Harmonizome

Up-regulated genes (224):
BTBD19 APBB1IP CYP19A1 SEPTIN1 CXCR3 CES4A PIP5K1B ZNF583 SPMAP1 XKR3 SRPK3 ORC2 NYAP2 ZNF281 C2CD4A TRIM73 ALG10B UPK1A TAS1R1 S100P DENND2D C4orf50 GAN ASAP1 CCDC17
KLHL34 KCNK7 PNLIPRP3 SLC22A23 TAS2R3 LOC124902694 KLHL35 SLC10A4 AKAP14 HIC1 GALNT15 COPRS TREX2 MRE11 TC2N MYOZ2 GAD1 SLC16A11 SMPD1 PRPH2 TGM3 MROH6 CFHR3 SERPINA10 FSD2
MOB3B RGPD3 SLC30A8 TUBB8 CNGB3 WFDC1 MCHR2 CHRNB3 TTC22 FUT5 HAL RNASE7 GPT2 AKAP3 TMPRSS7 MOG PRSS12 NPIPB15 C3orf80 SNAI2 MESP1 SEMG1 RFPL2 CRYBA1 MAGIX
IL5RA TWIST1 DLL4 POU2AF1 DNAJC13 H2AC14 INSYN1 CMTR2 GOLGA8K KHDC3L ANAPC2 GABRA4 STING1 RAD21L1 CRYGN ZNF98 CHIT1 RNF20 OTOP3 CCN6 DDX55 ACADS C1orf105 ESPNL RASGRP3
MAP3K4 CCDC198 MT1M TCTA PKP3 CARS1 NPIPB9 VSIR PRR15L CH25H AGT ELMO2 AP1G2 MMP13 UCP1 TRIM77 GPR21 MYADML2 DDC PIERCE1 NKX6-2 VCX CBX8 CCDC87 ZNF660
UQCC5 GBX1 CLUL1 CSRP3 SCRT2 RHOXF2B MEIS2 NUP98 SNPH GAB4 MAGED4 VEGFD VPS13A GPD1 ATP8B2 OR10A2 GNAT3 RASL11A WNK4 IGFL3 TNFRSF18 MCHR1 OCM2 SPTBN5 BAHCC1
GNGT2 AKR1B15 FCGR2A ZC3H11A CEP44 COL19A1 CHADL RILPL1 EIF2AK3 LONRF2 ABHD15 SLC35D3 CLEC6A NHSL2 C8orf74 ELF4 VAX2 DGKQ TRIM29 GATA4 KRT17 MUC13 NMNAT1 EPCIP C1orf141
GNAT2 GAGE10 ZNF436 PTPN22 CD8A COLEC10 LYL1 H3-7 IL9R RDH16 BTNL8 IL2RB KANSL1 HEATR6 XPNPEP2 CERKL HNRNPH2 SLC6A2 MANSC1 MSR1 PCARE SLC38A3 GSTA2 C1QTNF9B SLC46A1
REPS1 AQP8 LGALS14 PERP DENND6A CD8B2 ADGRG5 MAP3K7CL GLT1D1 HTR4 ITPKA USP11 PPP2R2C EPB41L5 CCDC42 CHGA ASCL5 CNR2 HMX3 TAS2R46 POFUT1 DBH CLEC5A DEUP1

Silenced gene: TRIM23
